# SEPTIN11

Organism: Homo sapiens
Source: CM4AI KOLF21J CRISPRi Gene Perturbation Atlas, Harmonizome

Up-regulated genes (239):
CD160, CD2BP2, NOTCH2NLR, C1orf146, TXNRD1, DOK1, GDF6, MPL, LRG1, CCDC186, ZNF776, SLAMF1, CSNK2A3, GYPB, PRR20G, TIMM8B, PNMA5, S100Z, DEPP1, ATG2B, HKDC1, MEP1A, RBP4, FAM168B, C8orf88,
RHOXF1, MMP11, TRIM55, HGD, PLA2G5, GMFG, FAM89B, KIAA2012, VAMP7, KLK7, ZNF419, FETUB, FRK, MTMR6, GLI1, PF4V1, ASB15, GABRG3, FOXD1, PHOX2A, SPINK14, SLC38A6, GOLT1B, ABCG4, GREP1,
SPATS2, HAMP, SLC6A17, ITGAL, GDE1, GAGE12H, RNF114, F11, LEMD3, NEK10, PUS7, ARMC12, KCNH3, LILRB3, SAMD15, HNF1A, CPLX1, TNFSF10, LRRC4B, PSG8, IFNAR2, NECTIN2, CFAP141, PON3, PCDHGA3,
TMEM238L, TSKS, CYP2C19, SIGLEC9, LRRK2, ISLR2, DKC1, SCN2B, KCNN3, XRCC4, LY6L, LIPJ, CD200R1, PLXDC2, TAF4, DUSP29, FJX1, PTCRA, C10orf105, DUSP13B, MC4R, CRACD, HMX1, EFCC1, FNDC11,
GNAT1, IL37, GK3, TAF7L, FCAR, NIPSNAP3B, RAB4A, SLC22A13, HS6ST1, FGF7, NXPH1, PDE7B, C12orf71, ZFYVE28, C1orf202, MYEOV, MED22, DNAH8, FAM81B, EIF1AD, CFAP126, CITED1, RORC, SPINK6, CIMAP1D,
CLCNKB, LYPD6, TUBA3D, TWIST1, CFAP36, CRTC3, SHC4, PAX3, UCHL3, CYP2D6, TGM1, IL17RB, ODAD1, C10orf67, TMPRSS5, OR1R1, HORMAD1, VCPKMT, SLC23A3, IRX4, SPDEF, PTPRG, LY6G6C, HPR, FLT1,
NIM1K, UNC93B1, C4orf50, SLC6A3, OAZ3, CCDC27, TH, NEU4, GATA4, C1orf105, SUN5, TEDDM1, SNTN, CCDC87, RGS4, LGALS12, NPFF, TEX12, MSANTD1, CRYZL2P-SEC16B, PKP1, ARMH2, PCDH12, LRRC61, TAFA3,
GPR151, AGBL4, LIFR, OR2D2, MET, KDSR, CLDN5, VSX2, COL15A1, LTBP2, ADGRG1, MMP3, IMPG1, STX19, HK3, EFHB, TMEM215, SCLY, ARL14EPL, STKLD1, PMFBP1, SVOP, SPDYC, GOLGA6B, BDKRB1,
PRKAB1, CD151, SLC5A2, MYCT1, LOC112694756, PTK6, TSSK4, EPG5, CCDC146, DEFB108B, PRODH2, TAS2R3, FOXR1, EDN1, SLC16A8, SLN, CTRB1, CCNA1, ADAM29, HK2, PCDHGB1, PYROXD2, TMT1B, OXER1, ASB5,
KLK11, GPRC6A, RLBP1, OR4D1, AURKA, FBLN7, FIGNL1, C9orf152, DKKL1, TRDN, THEM5, VSIG10, MCCC1, OR9Q1
